Set: LJP005 MCF10A 24H-trametinib-1.11
Species: Homo sapiens
Database: Enrichr library LINCS L1000 Chem Pert
Set type: genes differentially expressed after treatment with a drug or compound
Resource: https://clue.io/

Up-regulated or higher (142):
- ADIRF (adipogenesis regulatory factor)
- RPL31 (ribosomal protein L31)
- TCEAL1 (transcription elongation factor A like 1)
- ASS1 (argininosuccinate synthase 1)
- TPD52L1 (TPD52 like 1)
- EPHX1 (epoxide hydrolase 1)
- SULT1A1 (sulfotransferase family 1A member 1)
- SULF1 (sulfatase 1)
- CRYAB (crystallin alpha B)
- GLS (glutaminase)
- MXRA5 (matrix remodeling associated 5)
- CYB5R1 (cytochrome b5 reductase 1)
- DCN (decorin)
- C3 (complement C3)
- C1R (complement C1r)
- OPTN (optineurin)
- SELENBP1 (selenium binding protein 1)
- SCNN1A (sodium channel epithelial 1 subunit alpha)
- HBB (hemoglobin subunit beta)
- CIAO3 (cytosolic iron-sulfur assembly component 3)
- SYNE2 (spectrin repeat containing nuclear envelope protein 2)
- PCP4 (Purkinje cell protein 4)
- DRAM1 (DNA damage regulated autophagy modulator 1)
- RGS2 (regulator of G protein signaling 2)
- BTG1 (BTG anti-proliferation factor 1)
- IRF6 (interferon regulatory factor 6)
- JUP (junction plakoglobin)
- H2BC12 (H2B clustered histone 12)
- BTG2 (BTG anti-proliferation factor 2)
- SH3YL1 (SH3 and SYLF domain containing 1)
- IGFBP3 (insulin like growth factor binding protein 3)
- C1S (complement C1s)
- FBLN1 (fibulin 1)
- SOD2 (superoxide dismutase 2)
- FOLR1 (folate receptor alpha)
- CFB (complement factor B)
- RETREG1 (reticulophagy regulator 1)
- ID2 (inhibitor of DNA binding 2)
- PRSS8 (serine protease 8)
- SLC15A2 (solute carrier family 15 member 2)
- MAOA (monoamine oxidase A)
- PAM (peptidylglycine alpha-amidating monooxygenase)
- GOLGA8A (golgin A8 family member A)
- S100A4 (S100 calcium binding protein A4)
- FXYD3 (FXYD domain containing ion transport regulator 3)
- TNS3 (tensin 3)
- METRN (meteorin, glial cell differentiation regulator)
- NEBL (nebulette)
- TRIM22 (tripartite motif containing 22)
- EPS8L2 (EPS8 signaling adaptor L2)
- STOM (stomatin)
- YPEL5 (yippee like 5)
- CBLB (Cbl proto-oncogene B)
- CP (ceruloplasmin)
- H2AC25 (H2A clustered histone 25)
- ASAH1 (N-acylsphingosine amidohydrolase 1)
- WFDC2 (WAP four-disulfide core domain 2)
- ALDH3A2 (aldehyde dehydrogenase 3 family member A2)
- ISG15 (ISG15 ubiquitin like modifier)
- H2AC6 (H2A clustered histone 6)
- ACKR3 (atypical chemokine receptor 3)
- RAB9A (RAB9A, member RAS oncogene family)
- COL1A1 (collagen type I alpha 1 chain)
- AOPEP (aminopeptidase O (putative))
- S100A10 (S100 calcium binding protein A10)
- RASGRP1 (RAS guanyl releasing protein 1)
- EFNA1 (ephrin A1)
- AKR1C1 (aldo-keto reductase family 1 member C1)
- KRT6A (keratin 6A)
- CLU (clusterin)
- UBXN4 (UBX domain protein 4)
- ASPN (asporin)
- ID3 (inhibitor of DNA binding 3)
- PLAAT4 (phospholipase A and acyltransferase 4)
- DDR1 (discoidin domain receptor tyrosine kinase 1)
- GLUL (glutamate-ammonia ligase)
- ORAI3 (ORAI calcium release-activated calcium modulator 3)
- MECOM (MDS1 and EVI1 complex locus)
- H2BC5 (H2B clustered histone 5)
- KRT19 (keratin 19)
- ABHD4 (abhydrolase domain containing 4, N-acyl phospholipase B)
- SERPINF1 (serpin family F member 1)
- OLFML2A (olfactomedin like 2A)
- TMT1A (thiol methyltransferase 1A)
- PDCD4 (programmed cell death 4)
- SMPDL3A (sphingomyelin phosphodiesterase acid like 3A)
- NEDD9 (neural precursor cell expressed, developmentally down-regulated 9)
- TPM1 (tropomyosin 1)
- HSPB8 (heat shock protein family B (small) member 8)
- SPINT2 (serine peptidase inhibitor, Kunitz type 2)
- PPL (periplakin)
- NUPR1 (nuclear protein 1, transcriptional regulator)
- TP53TG1 (TP53 target 1)
- CSTA (cystatin A)
- MAF (MAF bZIP transcription factor)
- ARL6IP5 (ARF like GTPase 6 interacting protein 5)
- EFEMP1 (EGF-like fibulin extracellular matrix protein 1)
- SCPEP1 (serine carboxypeptidase 1)
- ATP2B4 (ATPase plasma membrane Ca2+ transporting 4)
- COL3A1 (collagen type III alpha 1 chain)
- FBLN2 (fibulin 2)
- CYP4B1 (cytochrome P450 family 4 subfamily B member 1)
- TM7SF2 (transmembrane 7 superfamily member 2)
- CD47 (CD47 molecule)
- FGF9 (fibroblast growth factor 9)
- S100A8 (S100 calcium binding protein A8)
- MFAP5 (microfibril associated protein 5)
- TCEAL4 (transcription elongation factor A like 4)
- IL1B (interleukin 1 beta)
- TSC22D3 (TSC22 domain family member 3)
- PTGES (prostaglandin E synthase)
- DUSP1 (dual specificity phosphatase 1)
- CD55 (CD55 molecule (Cromer blood group))
- TP53I3 (tumor protein p53 inducible protein 3)
- PHACTR2 (phosphatase and actin regulator 2)
- C1RL (complement C1r subcomponent like)
- ALDH2 (aldehyde dehydrogenase 2 family member)
- ABLIM1 (actin binding LIM protein 1)
- P4HTM (prolyl 4-hydroxylase, transmembrane)
- CAPN1 (calpain 1)
- SCGB1A1 (secretoglobin family 1A member 1)
- KLHL24 (kelch like family member 24)
- IFI27 (interferon alpha inducible protein 27)
- MTSS1 (MTSS I-BAR domain containing 1)
- AKR1C2 (aldo-keto reductase family 1 member C2)
- MYL9 (myosin light chain 9)
- STK26 (serine/threonine kinase 26)
- BNIP3L (BCL2 interacting protein 3 like)
- TRIM29 (tripartite motif containing 29)
- DNAJB2 (DnaJ heat shock protein family (Hsp40) member B2)
- SPINT1 (serine peptidase inhibitor, Kunitz type 1)
- AOX1 (aldehyde oxidase 1)
- GSN (gelsolin)
- IFITM1 (interferon induced transmembrane protein 1)
- PIK3R1 (phosphoinositide-3-kinase regulatory subunit 1)
- GAA (alpha glucosidase)
- MME (membrane metalloendopeptidase)
- RARRES1 (retinoic acid receptor responder 1)
- MUC1 (mucin 1, cell surface associated)
- CD24 (CD24 molecule)
- ID1 (inhibitor of DNA binding 1)
- SH3BGRL (SH3 domain binding glutamate rich protein like)

Down-regulated or lower (190):
RRM2 SPC25 DTL ETV5 HBEGF NIBAN1 UBE2C HMGA2 ECT2 PSAT1 CDKN3 NEIL3 MIS18A DHFR BRCA1 PHGDH TRIP13 CDC45 FANCG PLK1 FEN1 HELLS TUBB3 RRM1 MCM3
SFRP1 MCM4 CDC20 TIPIN KPNA2 POLE2 HAT1 PRIM1 APOBEC3B KIF14 NEK2 UAP1 DUSP4 MYBL1 MCM6 TNNT1 CENPU FANCI PHLDA2 ORC6 WWTR1 EZH2 CCNF TUBB4B TTK
BCHE RFC2 CENPN TPX2 TMPO TOP2A PHLDA1 SCGB2A2 ATAD2 UPP1 ZWINT SRM PLK4 YKT6 MCM7 ZWILCH NSD2 CHEK2 TK1 ESPL1 RANBP1 NAV3 NCAPH MKI67 PSMC3IP
SH2B3 CCND1 KIF4A GINS2 CDK2 FOSL1 HMGA1 PIMREG RFC3 PCNA RFWD3 NCAPG2 VRK1 ANO1 NT5E MAD2L1 RFC5 RAD51 TMEM97 HMMR ITGB5 NUSAP1 SNRPB PRC1 CENPF
KIF23 DEPDC1 IGF2BP3 KIF18B MCM2 SPAG5 ECI2 HJURP RFC4 GAL SHCBP1 CDC6 CDC25A DBF4 KIF20A LIG1 AURKA CSE1L IER3 CCNB2 FOXM1 DONSON SMC4 GALNT3 H2AZ1
TACC3 NEMP1 MCM10 KIF11 CDCA3 CENPA GTSE1 NETO2 TMEM158 ASPM SPRY2 BUB1 MAFF CCNA2 DLGAP5 H4C3 MELK ETV1 CEP55 DUSP5 DNAJC9 HMGB2 TDO2 BIRC5 DCK
GINS1 EIF4EBP1 ASF1B SPDL1 EXOSC9 MYBL2 SPRY4 CKS1B SLC20A1 DUSP6 TYMS KIF15 PTTG1 EXO1 LBR STEAP1 CENPE UBE2S RACGAP1 RAD51AP1 PARP2 STMN1 PCLAF CDCA8 OIP5
CDK1 RNASEH2A CDT1 AZGP1 MCM5 TROAP AURKB PDE4B NDC80 SERPINE2 NCAPG LMNB1 FBXO5 PBK SMOX
